# Dux (DataSet_11_273)

Organism: Mus musculus
Source: KnockTF
Method: differential expression after knockdown or knockout of a transcription factor or cofactor; direction is not given

Most changed genes, in the source's order (200):
Fzd1, Or4c125, Pkdrej, Or13p3, Gcnt3, Tas2r137, 1700019M22Rik, Gm3230, Asap3, Pcdhb2, Vmn1r142, Lingo1, Btbd16, Alyreffm6, Or1j21, Cyp8b1, Pcdha1, Liat1, Or1j4, Sox21, Cpn2, Or10q3, Tmem154, Vmn1r128, Apoa1,
Tas2r118, Vmn1r237, Lhx9, Awat1, 1110046J04Rik, Slitrk1, Nfkbil1, Nbl1, Ucp2, Fndc3c1, Pln, Zfp13, Vmn1r174, Snn, Or52ae7, Nrgn, Pcdhb21, Ldhal6b, Vmn1r234, Unc13d, Icam2, Pcdhb5, Or8s10, Adcyap1r1, P4ha3,
Or6e1, Smco3, Or10h28, Mir155, Galk1, Apob, Gsdma, Tbx22, Hunk, Mir18, Angptl7, Dqx1, Or6c8b, Pcdhb6, Or2t47, Nkpd1, Vmn1r55, Or4d10b, Taar7b, Or52h7, Piezo2, Neurl1b, Or13c7d, Ferd3l, 4930404I05Rik,
Hsd17b1, Mir328, Hibch, Or5b99, Lhfpl5, Sowahb, Slc18a3, Ifna2, Slc7a8, Smim33, Hrg, Barhl2, Nipal4, Paqr9, Or13c7c, D130017N08Rik, Htr1f, Phactr1, Or10ak8, Vmn1r115, Mblac1, Abra, Cyp2ab1, Nxph2, Cxcr6,
Cdk18, Fbxl16, Fat2, Sytl3, 1700028B04Rik, Or1e22, Hdgfl1, Ap5b1, Slco2b1, Or6c210, Tal1, Rsph4a, Pcdhga6, Gm19897, Vmn1r120, Fbxo2, Nsmf, Pank4, Aplnr, Mogs, Cspg4, Foxd4, Snord89, Fndc7, Ano1,
Myh7b, Bmper, Or2t1, Ush1g, Vmn1r4, Cdc42ep5, Emid1, Or2h1b, Slc30a10, Mageb4, Prps1l1, Muc5b, Itga5, Plekhd1, Or6c69, Ifnb1, Tmem119, Vmn1r15, Styxl2, Spaca4, Synpo2l, Trpd52l3, Gpr183, Kcnmb1, 5330434G04Rik,
Abracl, Or52k2, Hoxa2, Slc6a14, Or4k44, Atp6v1g3, Or14j2, Taar7f, Ahsg, Slc12a4, Xcr1, Scn2b, Vmn1r125, Vwa5b1, Or8b12b, Susd2, Dzip1l, Or4b1c, Rps4x, Vmn1r160, Sertm2, Rsl1, Bad, Catsperg2, Notum,
Or10ag52, Alox8, Or52r1c, Cela2a, Klhl3, Csf3, Ky, Cilp, Mir1938, Mir5121, Hkdc1, E230029C05Rik, Ropn1l, Vmn2r67, Dgkb, Il12b, Slc17a7, Vmn1r224, 4933412E24Rik, Il1rl1, Or8u10, Clec14a, Spesp1, Fam163b, Slc38a5
